Gene set: CPC014 PC3 6H-BRD-U86922168-10.0
Species: Homo sapiens
Database: Enrichr library LINCS L1000 Chem Pert
Set type: genes differentially expressed after treatment with a drug or compound
Resource: https://clue.io/

Up-regulated or higher (190):
ZNF768, ODR4, CEP76, ATXN1, ITM2B, NAP1L1, IPO9, CFH, HLF, ITGA4, ITPR1, AP2S1, CAV2, ADCYAP1, DMWD, ABCA6, PSMD9, LAMA2, DCAF11, CYP51A1, TBC1D1, ARIH1, BIN2, NPAS2, UGCG,
HIGD1B, SMC1A, PTPRF, H2BC4, EPOR, KLRC3, ARSD, AGK, ARHGAP35, TRAPPC3, EMC7, UTP14A, DKK3, ARHGAP33, PNLIPRP2, ERAP1, PNP, GP9, UBE2C, CDKN1C, ARHGAP28, ST3GAL6, LAP3, ATP2B1, NOX1,
PRAMEF11, SORBS3, HDC, HLA-DRA, PTK2B, ETV2, UBQLN2, ATP1A1, HEMK1, CEP104, AQP1, HOMER2, TAOK1, QKI, ATXN2L, ADRA2B, GAPDH, EDEM3, BIN1, BCL10, DRD1, KIF5C, RARB, CYSLTR2, FST,
HNF4G, HAVCR1, PAX8, CACNG4, EI24, FRY, HOXD1, DDX31, LRPAP1, NPHP4, NSUN6, CCHCR1, SYK, PHKB, CEP72, CHD8, IL16, CHMP4A, FN1, CERS4, ABCF2, DYRK2, SPAG7, ADCY2, NOS3,
FAM174C, ATPAF2, GNAT1, CACNG5, TM4SF1, PRCP, ALDH18A1, ARHGEF3, DTNA, ITGB1, KRIT1, COPZ2, CRYGB, GABRB3, AMDHD2, ATP2C1, ADAMTS7, NPC1, INKA2, CCL18, AKR1B1, CCDC59, AASS, SPACA9, ALDH3A1,
CDC14B, NR3C1, TSKU, BCKDK, RAD50, NR2F6, APOE, GUF1, EPHX2, BRS3, ALDH7A1, CALU, PKP3, KCNJ1, GLP2R, BAP1, P4HA2, PRDX1, ITGB3, GOLGB1, CAPRIN1, PMPCA, FAIM, CCR9, C11orf71,
CCND2, PMP22, ACTG1, JPT2, ADAM11, SZRD1, ALDH1L1, GCAT, EPS8, XPNPEP2, KRT10, HNRNPAB, AFP, ABR, GYS1, TBC1D31, ARID5B, EIF1AX, MTERF3, GRIK2, ACOX1, EN1, ANP32A, NRG1, ADRA2A,
TAF1A, ATP2B3, DPM2, ATXN10, CYTH1, NPBWR2, CAPN10, CRBN, BTN2A2, NOX4, GPR107, BCL7C, ABCA5, CLDN7, LOXL3

Down-regulated or lower (88):
- ABCC8 (ATP binding cassette subfamily C member 8)
- ADD3 (adducin 3)
- AGGF1 (angiogenic factor with G-patch and FHA domains 1)
- ALDH9A1 (aldehyde dehydrogenase 9 family member A1)
- ALDOA (aldolase, fructose-bisphosphate A)
- AMZ2 (archaelysin family metallopeptidase 2)
- APOL3 (apolipoprotein L3)
- APOL5 (apolipoprotein L5)
- ASGR2 (asialoglycoprotein receptor 2)
- ATF6 (activating transcription factor 6)
- ATP5MG (ATP synthase membrane subunit g)
- ATP5PO (ATP synthase peripheral stalk subunit OSCP)
- BBS4 (Bardet-Biedl syndrome 4)
- BEX4 (brain expressed X-linked 4)
- BGN (biglycan)
- BIRC2 (baculoviral IAP repeat containing 2)
- BLVRA (biliverdin reductase A)
- BRCA2 (BRCA2 DNA repair associated)
- C19orf53 (chromosome 19 open reading frame 53)
- CD55 (CD55 molecule (Cromer blood group))
- CD86 (CD86 molecule)
- CD8A (CD8 subunit alpha)
- CEBPE (CCAAT enhancer binding protein epsilon)
- CHN2 (chimerin 2)
- CHST3 (carbohydrate sulfotransferase 3)
- CLEC1B (C-type lectin domain family 1 member B)
- CNTNAP1 (contactin associated protein 1)
- COBLL1 (cordon-bleu WH2 repeat protein like 1)
- COG7 (component of oligomeric golgi complex 7)
- COL18A1 (collagen type XVIII alpha 1 chain)
- COL8A1 (collagen type VIII alpha 1 chain)
- COPB2 (coat protein complex I subunit beta 2)
- CSF2RA (colony stimulating factor 2 receptor subunit alpha)
- DDX3X (DEAD-box helicase 3 X-linked)
- DHRS2 (dehydrogenase/reductase 2)
- DICER1 (dicer 1, ribonuclease III)
- DNPH1 (2'-deoxynucleoside 5'-phosphate N-hydrolase 1)
- DSP (desmoplakin)
- EDAR (ectodysplasin A receptor)
- EFNB1 (ephrin B1)
- EIF2B3 (eukaryotic translation initiation factor 2B subunit gamma)
- ELK4 (ETS transcription factor ELK4)
- ENPP4 (ectonucleotide pyrophosphatase/phosphodiesterase 4)
- EPS8L2 (EPS8 signaling adaptor L2)
- FBXL6 (F-box and leucine rich repeat protein 6)
- FH (fumarate hydratase)
- GNG11 (G protein subunit gamma 11)
- HCRTR2 (hypocretin receptor 2)
- HMG20B (high mobility group 20B)
- HNRNPH2 (heterogeneous nuclear ribonucleoprotein H2)
- HSD17B12 (hydroxysteroid 17-beta dehydrogenase 12)
- HSPH1 (heat shock protein family H (Hsp110) member 1)
- JMJD7 (jumonji domain containing 7)
- KCNJ12 (potassium inwardly rectifying channel subfamily J member 12)
- LINC01565 (long independently transcribed non-coding RNA 1565)
- MAPKAPK2 (MAPK activated protein kinase 2)
- MELK (maternal embryonic leucine zipper kinase)
- NMT1 (N-myristoyltransferase 1)
- NRAS (NRAS proto-oncogene, GTPase)
- NUP133 (nucleoporin 133)
- PAK6 (p21 (RAC1) activated kinase 6)
- PDLIM1 (PDZ and LIM domain 1)
- PLCB3 (phospholipase C beta 3)
- PSMA7 (proteasome 20S subunit alpha 7)
- PTPRC (protein tyrosine phosphatase receptor type C)
- RECK (reversion inducing cysteine rich protein with kazal motifs)
- RFX5 (regulatory factor X5)
- RRN3 (RNA polymerase I transcription factor RRN3)
- RUVBL1 (RuvB like AAA ATPase 1)
- SASH3 (SAM and SH3 domain containing 3)
- SPINK2 (serine peptidase inhibitor Kazal type 2)
- SRC (SRC proto-oncogene, non-receptor tyrosine kinase)
- SYT11 (synaptotagmin 11)
- TFEB (transcription factor EB)
- TRIM2 (tripartite motif containing 2)
- VCAN (versican)
- WDTC1 (WD and tetratricopeptide repeats 1)
- ZNF783 (zinc finger protein 783)
- ZNF787 (zinc finger protein 787)
- ZNF79 (zinc finger protein 79)
- ZNHIT2 (zinc finger HIT-type containing 2)
- ZNHIT3 (zinc finger HIT-type containing 3)
- ZNHIT6 (zinc finger HIT-type containing 6)
- ZPBP (zona pellucida binding protein)
- ZSCAN12 (zinc finger and SCAN domain containing 12)
- ZSCAN16 (zinc finger and SCAN domain containing 16)
- ZYX (zyxin)
- ZZEF1 (zinc finger ZZ-type and EF-hand domain containing 1)
